# BYL-719 GSE64033 mcf7:156

Organism: Homo sapiens
Source: Enrichr library MCF7 Perturbations from GEO
Set type: genes differentially expressed in MCF7 cells after a perturbation
Resource: http://www.ncbi.nlm.nih.gov/geo/

Up-regulated or higher (302):
TST, H2AC20, RPL6, PPP1R11, KRTCAP2, RUSF1, PLSCR3, CHURC1, PCED1B, SOX3, WDR83OS, MT1A, PTPRF, RPS16, EIF3L, AKR7A2, CCDC59, TMSB4X, RPL12, ECH1, PABPC1, RPL7, HLA-E, RHOBTB3, EEF1G,
RPS3, H2AC19, EIF2AK1, GPER1, EEF1A2, AHCY, CIRBP, CTDSP2, H2AC18, RBMX, FKTN, TGFBI, KDELR1, TAX1BP1, RPL19, SQSTM1, YIPF3, EIF3F, RPS27, FTL, CAMLG, RPSA2, RPS18, CLCN7, ACTG1,
PRDX6, RPL35A, RPL36, RPS27A, APPBP2, BOD1, RPL15, RPS10, STAT2, ERGIC3, LAIR1, CST3, KLHDC3, RAB17, MYG1, SOCS2, RACK1, AKR1C3, GNS, CD24, RPS25, H2AJ, IGBP1, IER3, ROCK2,
SPINT2, DKK1, GRN, ACKR3, KLHDC2, VAMP8, MYL6, SULF2, IRS1, CDKN1B, NPEPL1, TMEM59, UBXN1, NMD3, NFKBIA, ATP6V1G1, VEZF1, CIB1, ELAPOR1, SLC38A2, WDR54, TOB1, RPSA, BTG1, SRRM2,
BLVRA, H1-2, MYB, GLMP, GABARAPL2, RPS19, NCOA4, C5orf15, NDUFB5, RPUSD4, ABHD17C, EIF4B, SFXN2, C14orf93, EIF3E, SCARB2, RPL21, PTTG1IP, RTF2, MSH3, GFRA1, RPLP2, TACSTD2, RAB31, RPS15,
CAV1, SYF2, PIK3IP1, CTSL, BCKDHA, MXD4, LILRB3, NOA1, NDUFA1, H2BC5, IST1, QARS, ATRAID, TMEM258, TOP2A, CDK7, PCBP2, FOXA1, CXXC5, AKR1D1, STC2, OGA, ISG20, ZFAS1, RPL18,
NPC2, H3C10, ZDHHC7, HSPB1, LTA4H, LRP10, RPS11, KLF9, APEX1, RAB5B, CLNS1A, IGFBP5, F2R, MYLIP, LITAF, ZNF277, PSAP, CPNE3, GATA3, EVL, SGSM2, VPS51, CITED2, MKRN1, GDF15,
CRIPT, SPDEF, ATP6AP1, RHBDF1, H2BC12, RPL13A, PERP, ZNF217, GSTK1, ID3, PPM1D, GUSB, GRAMD1A, EIF1, SARAF, SAT1, TUG1, RPLP0, RPL3, NDUFB11, DECR1, DAZAP2, RNA18S5, WBP2, ST6GALNAC2,
WFS1, GJC1, H3P6, RPL23A, DDOST, ALPP, IGFBP4, RPL24, TMBIM6, H2BC21, TCAF1, CDH1, SNHG5, RPS14, SUMF2, MRFAP1, MBTPS1, MT2A, RPL18A, GPD1L, AMY1C, RPL14, NUCB1, FBP1, PIEZO1,
SPNS1, DEPTOR, EEF1D, EPB41L4A-AS1, NDRG1, RPS9, C17orf58, PIP4K2A, RPL13AP6, TCF25, CLDN3, MYOF, RPS4X, GLG1, IMPDH2, OSER1, PFDN5, TRAPPC6A, YPEL3, COMMD3, BAMBI, GMPR2, ESR1, SYTL4, REXO2,
SMIM14, H4C8, RPL37A, CDK19, MLPH, TRIM8, SPTSSB, KDM5B, RPS2, RPL27, SPSB3, RAB25, TXNIP, IRX3, TKT, SNHG7, ELP2, UCP2, FRAT2, EEF2, DNAAF1, SH3GLB2, RPS29, PDE4C, RPL11,
RAB11A, RPS24, SNHG6, RSL24D1, CCNI, CDK5RAP3, DDIT4, MIR503HG, H2AC25, SLC75A1, HNRNPA1P10, NOP53, RPL23, PSME1, EIF4A2, PRSS8, RPL41, S100P, RPSAP9, EFHD1, POLR3GL, VMP1, RPL10A, POLR1D, CERS2,
ZNF581, FLNB

Down-regulated or lower (298):
RANBP1, CENPB, PSMA3, SERPINA3, FASN, DNAJA1, MRPL17, CKS1B, CCT8, AK2, RPL31, NMRAL1, PSMB5, TOMM6, LSM1, SLC35B1, OAZ1, TPD52L1, NHP2, AP2S1, TMA7, ERH, PGRMC1, UBE2T, PSMB7,
RHOC, RPS15A, RPS26P11, BOLA3, NOP16, RPL38, CCND3, ROMO1, COX7C, RAB5IF, TMEM183BP, AHSA1, SRSF2, VPS29, DNAJA3, PPP4C, CCND1, POLE3, PAFAH1B3, AURKAIP1, SNRPA1, PARK7, DNLZ, HIGD1A, HNRNPA2B1,
ISOC2, IMP4, NUDT5, EXOSC3, HARS1, MANF, RBM14, EBP, SNAR-A1, PA2G4, VDAC1, HSPA8, PSMC1, SLIRP, CDK4, RUSC1, ENO1, SEPHS2, SF3B4, CD81, TMED9, HSPE1, TRA2B, UTP4, PAICS,
CHCHD2, SAE1, JTB, TBCA, MTCH1, COX5B, CALM2, NDUFAB1, UBC, CFL1, PSMB3, CMC2, PNP, BRIX1, ACTB, ADISSP, TOMM5, RPS17, FBL, DNAJC8, SSR4, TMEM205, TMED3, RPS6, HMGN1,
HSPA1A, ATP5MC1, CENPN, TPI1, DDX39A, ILF2, NOP56, NDUFB2, NAXE, SNRNP25, ATIC, ZNF674, TXNDC17, HNRNPAB, MIF, CYBA, ADRM1, GSPT1, POMP, DCTPP1, COX7A2, DYNLL1, SRSF1, NAA10, FDFT1,
PSMB1, EIF4E2, TOMM40, RPS20, HES4, DKC1, CKLF, PRELID1, INSIG1, RBX1, UQCRQ, PSMB6, MCM6, RN7SL1, SLC7A1, PSMA5, GGCT, MSH6, PRDX1, BEX3, C1QBP, S100A10, GALK1, MRPL14, HES6,
DRAP1, CALM1, EEF1A1, TFF1, PDCD5, PHGDH, GARS1, DNAJC9, TMSB10, AIMP2, MARCKSL1, CCT2, RPA3, CSE1L, LDHA, STMN3, POLE4, NDUFS3, NXT1, HPRT1, GLRX5, RPN1, RAD51C, RCC2, PUF60,
ATP5F1B, MCM3, SNRPG, PSMA4, LAGE3, ATP5PD, ARPC5L, RRP15, GHITM, TUBA1A, DYNLT1, PSMC5, TFRC, SLC25A5, POLR2G, MDH2, ENOPH1, MDH1, TXN, TUBB4B, PPP1R14B, UQCC2, YBX1, NDUFS8, DHCR7,
SEC61B, YWHAQ, SCD, MRPL36, IRAK1, PSMD14, DBI, CDK2AP1, RPP40, VBP1, STRA13, NOL11, HNRNPD, TUBB, PTPMT1, FDPS, H2AZ1, SUMO3, NUDC, EBNA1BP2, PAQR4, DNMT1, HMGCS1, ATP5PB, STIP1,
PSMC2, PSMB2, PSMD6, KRT19, DHX15, AARS1, TUBA1B, GTPBP4, TRMT112, TUBA1C, HSPH1, ASNS, RABEPK, PPP2CA, GINS2, CBS, RRP36, MRPL41, DEK, TPT1, PHB1, HSP90AA1, TIMCC, CDC45, GTF3A,
ISG15, LDLR, FAU, FAM50A, S100A11, ACAT2, LY6E, POLR3K, PRICKLE4, UQCRFS1, YARS1, FADS1, TUBB3, BOP1, PSMA6, EDF1, MSRB1, POTEF, NME1-NME2, NDUFS5, H4C3, SDF2L1, CRABP2, SQLE, FEN1,
TNFRSF12A, SNRPB, CCT3, COX5A, PSME2, CTXN1, GAPDH, ELOC, TK1, BCYRN1, CYB5B, PSMC3, ECHS1, PFN1, RPL36AL, VDAC3, CHLSN, CYC1, NR2C2AP, UBE2M, NDUFB9, SNRPF, SYNCRIP

Study: GSE64033
